# Genes Changed In The Astrocytes Of zQ175 KI Mice Vs WT At 6 Month Old GSE124846

Organism: Mus musculus
Source: Enrichr library HDSigDB Mouse 2021
Set type: gene signatures collected for Huntington's disease research
Resource: https://www.hdinhd.org/

Genes (883):
Abcc12 Abcc8 Abhd1 Abi1 Abi2 Abi3 Abi3bp Ablim2 Acaca Acad11 Acap3 Ace Ackr2 Actn1 Actn2 Actr3b Acvr1c Acvrl1 Acy1 Adam22 Adam23 Adamts3 Adamts6 Adcy5 Adcy9
Add2 Adgrf5 Adora2a Adora3 Adprhl1 Adra2b Adra2c Aff3 Agap2 Agfg2 Ago4 Ahi1 Ajap1 Ajm1 Akap11 Akap5 Akap9 Akt3 Alcam Aldh1a2 Aldh1a7 Amz1 Ankrd23 Ankrd33b Ankrd35
Ankrd50 Ankrd63 Anks1b Ano3 Ano8 Ap1ar Ap1s1 Arel1 Arf3 Arg2 Arhgap10 Arhgap20 Arhgap32 Arhgef2 Arhgef9 Arpp19 Arpp21 Asic1 Asic4 Asl Asphd2 Atf6 Atp1a1 Atp2a2 Atp2b1
Atp2b2 Atp8b2 Atpaf1 Atrn Atxn1 Avil B3gnt2 B4gat1 Bag4 Bag5 Baiap2 Bcl11b Bcr Bmp7 Brinp1 Brinp3 Btk C1qtnf12 C1qtnf4 C2cd2l C2cd5 C3ar1 Cabp1 Cachd1 Cacna1c
Cacna1e Cacna1h Cacna1i Cacna2d3 Cacnb1 Cacnb2 Cacnb4 Cacng3 Calcoco1 Calm1 Calm2 Caln1 Camk1d Camk2a Camk2b Camk2n1 Camk4 Camkk1 Camkk2 Camkv Cap1 Cap2 Capn3 Cbx4 Cbx6
Cbx8 Ccar1 Ccdc141 Ccdc149 Ccdc92b Ccm2 Ccn2 Ccng2 Ccno Ccr5 Ccr6 Cd37 Cd4 Cd84 Cdc42ep3 Cdh10 Cdh4 Cdh7 Cdh8 Cdh9 Cdk13 Cdk17 Cdk19 Cdk5r1 Cdkl5
Cebpa Celf1 Cep126 Chdh Chn1 Chrm1 Chrm4 Chrna4 Chrna7 Chst15 Cish Cited4 Cldn5 Clec4e Clip4 Clk1 Clspn Clvs1 Cmya5 Cnksr2 Cnr1 Cnr2 Cnst Cntn4 Cntn5
Cntnap1 Cntnap2 Cntnap3 Coch Col13a1 Copg1 Coq8a Cped1 Cplx2 Cracdl Crebrf Creg2 Crispld1 Crocc Crtc1 Crtc3 Crybg3 Csf1r Ctsw Cttnbp2 Ctxn1 Cx3cl1 Cyfip2 Cyld Cyp2s1
Cyp46a1 Cysltr1 Dach1 Dapk1 Dbi Dcc Dclk1 Dclk3 Ddi2 Ddn Deptor Dgat2 Dgkb Dgkh Dgki Dgkz Diras2 Dkk3 Dlg2 Dlg4 Dlgap2 Dlgap3 Dmkn Dmtn Dnajc5
Dnajc7 Doc2b Dock2 Dock3 Dock4 Dok4 Dpp4 Drc1 Drd1 Drd2 Dsp Dusp14 Egr2 Egr3 Elapor1 Elmod1 Enc1 Enkur Eno2 Enpp1 Epb41l1 Epop Epyc Erf Erich3
Etnk1 Exo5 Extl1 Faah Fam110b Fam135b Fam163b Fam184b Fam43a Fam78a Fat3 Fbln5 Fbxl16 Fbxo32 Fcho1 Fgf14 Fgf3 Fibcd1 Fmnl1 Fnbp1l Foxo1 Foxp1 Fpgt Frat1 Frmpd4
Frrs1l Fst Fut9 Fzd3 Fzd5 Gabra4 Gabrd Gad1 Galnt13 Galnt16 Galnt17 Gas7 Gask1b Gcc2 Gcnt2 Gdpd5 Gfod1 Gga2 Ggact Ghitm Glcci1 Gmpr Gna15 Gnal Gnb2
Gnb5 Gng7 Gpam Gpcpd1 Gpd1 Gpr101 Gpr12 Gpr137c Gpr139 Gpr155 Gpr158 Gpr183 Gpr26 Gpr27 Gpr6 Gpr83 Gpr84 Gpr88 Gprin3 Gpx6 Gpx8 Greb1l Gria2 Gria3 Grid1
Grifin Grik2 Grik3 Grin1 Grin2a Grin2b Gripap1 Grm1 Grm4 Grm5 Gsg1l Gsk3b Gtf3c1 Gucy1a1 Gzma H2ax H2bc6 H3c15 Hdac1 Heatr3 Hecw2 Hgf Hhex Hhipl1 Hip1r
Hipk4 Hmox1 Homer1 Hpca Hpcal4 Hras Hrh3 Hrk Hspa1l Htr1b Htr2c Htr4 Htt Icam5 Id4 Ier5 Ier5l Igfbp3 Igfbp4 Igfbp6 Il17rb Il34 Ildr2 Impg1 Inf2
Inha Inhba Inpp4a Inpp5j Insig1 Insyn1 Ippk Iqce Iqgap2 Irf2bpl Irf3 Islr2 Itga5 Itga9 Itgal Itpka Itpr1 Ivns1abp Jade2 Jag1 Jcad Jph3 Jph4 Kalrn Kazn
Kcna1 Kcna4 Kcnab1 Kcnab2 Kcnb1 Kcnd2 Kcng1 Kcnh3 Kcnh4 Kcnip2 Kcnj4 Kcnma1 Kcnq2 Kcnq3 Kcnq5 Kcns2 Kcnt1 Kctd1 Kctd16 Kctd17 Kdm3a Kdm4b Kdm7a Kif17 Kif5c
Klf16 Klf9 Klhl14 Klhl2 Klk8 Kndc1 Kpna2 Krt10 Krt9 Ksr2 Lactb2 Lamc2 Ldlrad4 Lin7b Lingo3 Lmo2 Lmtk2 Lpcat2 Lpcat4 Lpgat1 Lrrc10b Lrrc7 Lrrk2 Lrrn3 Lrrtm1
Lrtm2 Lynx1 Lyst Lzts3 Macrod2 Madd Mafa Mal2 Map3k21 Map3k7 Map4k4 Mapk1 Mapk4 Mapk6 Marcksl1 Mas1 Mast3 Mbtps1 Mctp1 Meis2 Mfng Mgat5b Milr1 Mink1 Mmp17
Mn1 Mpped2 Mri1 Mrpl16 Msh6 Msi2 mt-Atp8 Mtcl1 Mtpn Mtus2 Mvb12a Mxd1 Myh10 Myh7 Myh7b Myo1b Myo3b Myo5b Myt1l N4bp2 N4bp3 Nab2 Nanos1 Nap1l1 Nat8l
Nbea Ncapg Ncbp3 Ncdn Nckap1 Ndfip2 Ndrg4 Necab1 Necab2 Nedd4l Nefl Neto1 Neto2 Nexn Ngef Nhsl2 Nipbl Nkg7 Nlgn1 Nol4 Nop56 Npas2 Nptn Nptx1 Nptx2
Nptxr Nrep Nrg2 Nrgn Nrxn3 Ntrk3 Nup93 Oat Oga Ogfrl1 Onecut1 Opa1 Oprk1 Osbp2 Osbpl8 Otof Otulinl Ovgp1 P4ha1 Papln Paqr9 Pard3 Pcdh10 Pcdh20 Pcdh7
Pcdha11 Pcdhb17 Pcdhga2 Pcdhga6 Pcdhgc5 Pcmtd1 Pcp4 Pcp4l1 Pcsk2 Pcsk4 Pcyt1b Pde10a Pde1b Pde2a Pde7b Pdp1 Pdpk1 Pdxk Pdzd2 Penk Pfkp Pgbd5 Pgrmc2 Phactr1 Phex
Phf24 Phldb2 Phyhip Pigt Pik3cg Pitpnm2 Pitpnm3 Pja2 Pla2g4a Plagl1 Plcb1 Plcxd1 Pld3 Pld5 Plec Plekha5 Plekhg5 Plk2 Plk5 Plppr5 Plxdc1 Plxna2 Plxnd1 Pmepa1 Polr1a
Polr2a Pon2 Pou3f1 Ppp1ca Ppp1cb Ppp1r12c Ppp1r16b Ppp1r1a Ppp1r1b Ppp1r2 Ppp1r9a Ppp1r9b Ppp2r2c Ppp3ca Ppp3r1 Ppp4r4 Pptc7 Prelid3a Prkar2b Prkcb Prkce Prkcg Prkch Prkcz Prrt2
Prrt3 Prss23 Psat1 Psd Psd3 Ptcd1 Ptchd1 Ptk2b Ptp4a3 Ptpn1 Ptpn5 Ptpn7 Ptprj Pwwp2b Pxdn Rab15 Rab40b Rab6b Rap1gap Rap1gap2 Rapgef2 Rapgefl1 Rarb Rasal3 Rasd2
Rasgef1a Rasgef1b Rasgrp1 Rasgrp2 Rasl10b Rbbp8 Rbck1 Rbfox1 Rbp1 Rbp4 Reep1 Reln Rem2 Reps2 Rerg Rfx5 Rgs14 Rgs4 Rgs7bp Rgs8 Rgs9 Rhbdl3 Rhobtb2 Ric8b Rims1
Rin1 Rmdn2 Rmnd5a Rnf112 Rnf150 Rnpep Ror1 Rpph1 Rps6ka4 Rps6ka5 Rpusd1 Rragd Rrbp1 Rsrp1 Rtn4rl1 Runx1t1 Rxrg Ryr1 Ryr2 Ryr3 S100a1 S100pbp Sack1d Sacs Sbsn
Scamp1 Scn2a Scn2b Scn3a Scn4b Scn8a Scrn1 Scrn3 Scube3 Sec14l1 Sec14l3 Sec23ip Selenoo Sell Sema3a Sema3e Sema6b Sema7a Septin5 Serpine1 Sez6 Sfmbt2 Sgpp2 Sh2d5 Sh3pxd2a
Sh3rf2 Shank3 Shb Shisa9 Skil Slc12a5 Slc13a3 Slc13a4 Slc16a6 Slc1a1 Slc1a4 Slc22a3 Slc24a2 Slc24a4 Slc25a18 Slc25a25 Slc2a13 Slc32a1 Slc39a10 Slc45a3 Slc4a11 Slc6a6 Slc7a7 Slc8a2 Slc8a3
Slc9a5 Slf2 Slk Slmap Smad3 Smap2 Smc2 Smg5 Smoc1 Smpd3 Snap25 Snhg6 Sntb2 Snx25 Socs5 Sorcs2 Sort1 Sowaha Sox11 Sp110 Sp9 Spata13 Spata2l Speg Sphkap
Spint1 Spns1 Spock3 Spon1 Spred1 Sptbn2 Srebf1 Srpk1 Srpx Srrm3 Srxn1 St3gal5 St8sia3 Stk32a Stk32c Strn Stx17 Susd3 Suv39h1 Syndig1l Syne1 Syngap1 Synpo Synpo2 Synpr
Syt12 Syt16 Syt2 Syt6 Tacc1 Tagap Tamalin Tbc1d30 Tbc1d4 Tbc1d8 Tbccd1 Tcaf1 Tcerg1 Tdrp Tef Tesc Tet1 Tfrc Tgfa Thbs2 Them6 Themis2 Thsd7a Tiam2 Timp3
Tlk1 Tlnrd1 Tmc3 Tmem119 Tmem121b Tmem132a Tmem132b Tmem14a Tmem158 Tmem161b Tmem200b Tmod1 Tmprss6 Tnfaip8l2 Tnfrsf9 Tnk2 Tnnt2 Tomm20 Tpm1 Trim37 Trim44 Trim46 Trpm7 Tspyl1 Ttc19
Ttc3 Ttl Ttll11 Tuba4a Tusc3 Ube2g2 Ubtf Ubxn2b Unc13a Unc13c Upb1 Usp45 Vat1l Vgf Vill Vrk1 Vti1b Vwa5b2 Vwa7 Wipf3 Wnt10b Wnt8b Wt1 Yipf2 Ypel2
Ywhaz Zbtb18 Zbtb7a Zfpm1 Zfyve28 Zranb2 Zswim5 Zswim6

Study: GSE124846
